# CPC014 MCF7 24H-s1266-10.0

Organism: Homo sapiens
Source: Enrichr library LINCS L1000 Chem Pert
Set type: genes differentially expressed after treatment with a drug or compound
Resource: https://clue.io/

Up-regulated or higher (104):
ACSF2, ACTB, AFF1, AFM, AGK, AKAP13, ALMS1, AOX1, APEH, APEX1, APMAP, ARHGAP11A, ARID1A, ARL2BP, ATF7IP, ATP2B1, BET1, C2CD2L, CAPG, CASQ1, CAV2, CDC14A, CDC14B, CEP164, CHD5,
COPZ1, CREM, CRISP1, CSNK1A1, CTAGE11P, CTTN, CXCL5, CXCR5, CYLD, DKFZP434A062, DSTNP2, DTNA, DUSP22, DUSP6, EBP, EDA, EHD3, EI24, ELP4, ENDOU, ERBB3, ETV2, FAM234B, FERMT2, FOXG1,
FRS2, FZD5, FZR1, GAPDH, GGCX, GOLGA2, GUCY1B2, GUF1, GYG2, H2BC8, HAVCR1, HLA-DRA, HRC, HTR5A, HUS1, IGFBP1, IGKC, IL17RC, INF2, ING1, ITGA6, ITGA8, ITGB2, KCNN4, KYAT3,
L1CAM, LAMB4, LDLRAP1, LMO4, LONP2, MAP2K2, MAPKAPK2, MEIS3P1, MT1G, MTMR7, NBR1, NCR3, NOX4, NPAS2, NVL, PPP1R17, PPP2R5D, PRDM16, PROM1, PSMA7, PTPRO, SIGLEC7, SMNDC1, TMEM230, TNFAIP8,
ULK2, VIPAS39, ZNF821, ZNF83

Down-regulated or lower (101):
- ACTA1 (actin alpha 1, skeletal muscle)
- ACTB (actin beta)
- ACTR5 (actin related protein 5)
- ADCY1 (adenylate cyclase 1)
- ADD3 (adducin 3)
- ADRB3 (adrenoceptor beta 3)
- ALDH3B1 (aldehyde dehydrogenase 3 family member B1)
- AMBRA1 (autophagy and beclin 1 regulator 1)
- AMD1 (adenosylmethionine decarboxylase 1)
- ANXA2 (annexin A2)
- ANXA5 (annexin A5)
- APBB2 (amyloid beta precursor protein binding family B member 2)
- ARL4C (ARF like GTPase 4C)
- ASB1 (ankyrin repeat and SOCS box containing 1)
- ASB4 (ankyrin repeat and SOCS box containing 4)
- ASGR2 (asialoglycoprotein receptor 2)
- ATG4B (autophagy related 4B cysteine peptidase)
- ATP13A3 (ATPase 13A3)
- ATP6V1D (ATPase H+ transporting V1 subunit D)
- ATP8B2 (ATPase phospholipid transporting 8B2)
- ATP8B4 (ATPase phospholipid transporting 8B4 (putative))
- B3GALT1 (beta-1,3-galactosyltransferase 1)
- B3GAT3 (beta-1,3-glucuronyltransferase 3)
- B4GALT7 (beta-1,4-galactosyltransferase 7)
- BAD (BCL2 associated agonist of cell death)
- BNC2 (basonuclin zinc finger protein 2)
- BRCA2 (BRCA2 DNA repair associated)
- BTC (betacellulin)
- BZW1 (basic leucine zipper and W2 domains 1)
- CASK (calcium/calmodulin dependent serine protein kinase)
- CCL8 (C-C motif chemokine ligand 8)
- CCNB1 (cyclin B1)
- CCR10 (C-C motif chemokine receptor 10)
- CD44 (CD44 molecule (IN blood group))
- CD55 (CD55 molecule (Cromer blood group))
- CD86 (CD86 molecule)
- CDC123 (cell division cycle 123)
- CDC14A (cell division cycle 14A)
- CDC42EP4 (CDC42 effector protein 4)
- CDHR1 (cadherin related family member 1)
- CDK5R1 (cyclin dependent kinase 5 regulatory subunit 1)
- CEACAM21 (CEA cell adhesion molecule 21)
- CEP97 (centrosomal protein 97)
- CES3 (carboxylesterase 3)
- CHMP6 (charged multivesicular body protein 6)
- CIAPIN1 (cytokine induced apoptosis inhibitor 1)
- CIITA (class II major histocompatibility complex transactivator)
- CNIH1 (cornichon family member 1)
- CNTLN (centlein)
- COA1 (cytochrome c oxidase assembly factor 1)
- COL4A3 (collagen type IV alpha 3 chain)
- CPNE3 (copine 3)
- DAXX (death domain associated protein)
- DENND6B (DENN domain containing 6B)
- DOK4 (docking protein 4)
- DPP4 (dipeptidyl peptidase 4)
- DTNB (dystrobrevin beta)
- DUSP3 (dual specificity phosphatase 3)
- EED (embryonic ectoderm development)
- ERAP1 (endoplasmic reticulum aminopeptidase 1)
- ESRRA (estrogen related receptor alpha)
- ESS2 (ess-2 spliceosome associated protein)
- EXOC2 (exocyst complex component 2)
- EXOSC5 (exosome component 5)
- FAM215A (family with sequence similarity 215 member A)
- FCAR (Fc alpha receptor)
- FGFR2 (fibroblast growth factor receptor 2)
- FKBP15 (FKBP prolyl isomerase family member 15)
- FKBP4 (FKBP prolyl isomerase 4)
- FLJ11292
- GABRR2 (gamma-aminobutyric acid type A receptor subunit rho2)
- GATA3 (GATA binding protein 3)
- GFI1B (growth factor independent 1B transcriptional repressor)
- GFRA3 (GDNF family receptor alpha 3)
- GGTLC2 (gamma-glutamyltransferase light chain 2)
- GPLD1 (glycosylphosphatidylinositol specific phospholipase D1)
- GPR25 (G protein-coupled receptor 25)
- GRK3 (G protein-coupled receptor kinase 3)
- GTPBP4 (GTP binding protein 4)
- H2AZ2 (H2A.Z variant histone 2)
- HAGH (hydroxyacylglutathione hydrolase)
- HAMP (hepcidin antimicrobial peptide)
- HROB (homologous recombination factor with OB-fold)
- LAGE3 (L antigen family member 3)
- LDAH (lipid droplet associated hydrolase)
- MAPK13 (mitogen-activated protein kinase 13)
- MBNL2 (muscleblind like splicing regulator 2)
- MYL9 (myosin light chain 9)
- NOP14-AS1 (NOP14 antisense RNA 1)
- PAFAH1B3 (platelet activating factor acetylhydrolase 1b catalytic subunit 3)
- PANX1 (pannexin 1)
- QTMAN (queuosine-tRNA mannosyltransferase)
- RB1 (RB transcriptional corepressor 1)
- RPN1 (ribophorin I)
- SMC4 (structural maintenance of chromosomes 4)
- STAT5B (signal transducer and activator of transcription 5B)
- TFDP1 (transcription factor Dp-1)
- TIMM17B (translocase of inner mitochondrial membrane 17B)
- TMEM258 (transmembrane protein 258)
- WASHC3 (WASH complex subunit 3)
- ZC2HC1C (zinc finger C2HC-type containing 1C)
